Organism: Homo sapiens
Source: Enrichr library L1000 Kinase and GPCR Perturbations
Set type: genes differentially expressed after knockdown, knockout, mutation or overexpression of the named gene
Resource: https://clue.io/

Up-regulated or higher (300):
ABCA4 ACSBG1 ACSL6 ACSM1 ADAM7 ADGRB2 AFF2 AGXT AKAP8 ALPK1 ANKMY1 AOC2 APAF1 APBA3 APCS APOC4 AQR ARAP2 ARFGEF2 ARNT ARPC2 ATP8B1 AVPR1A B3GALT2 BAIAP2
BRSK2 BTF3 BTNL2 C5 CA11 CACNA1E CADPS CAMK1 CAMSAP1 CAP1 CCDC30 CCDC40 CCDC92 CCKBR CCT8L2 CD1B CD1C CD3G CDH8 CEP290 CFAP46 CHD7 CLCN4 CLK4 CMKLR2
CNKSR2 COLQ COXFA4 CRNKL1 CSN3 CSNK1A1 CUL2 CYP2D6 DCAF4 DDX42 DHX29 DLGAP2 DNMT3L DOT1L DRD3 DTNA DUSP14 DUSP22 DUSP8 ECHDC3 EEIG1 EFCAB6 EFNA2 ENGASE EYA4
FBXW7 FER1L4 FKBP6 FLJ42627 FOXD2 FRMPD1 FTL FUT2 FZD9 G3BP2 GADD45B GALR1 GARNL3 GLRB GNAL GNRH1 GPR21 GPR3 GPR6 GPR75 GRIN2A GRK5 GRM5 GRM7 GSPT1
GTF2E1 H2BC8 H3-4 H3C8 HABP4 HCG4 HERC2P3 HES1 HEXA-AS1 HLA-DRB4 HLX HNRNPF HOXA3 HOXA4 HOXB3 HRC HS1BP3 HSPA14 HSPA6 HSPH1 HYAL4 ICAM3 IFFO1 IGFBP5 IL12A
IPCEF1 ISL1 JUN KCND2 KCNMB3 KCTD13 KIF21B KLHL1 KLHL29 KPNA1 KRT35 LILRA3 LINS1 LOC100093698 LOC100272216 LOC100287483 LOC399491 LRP1B MAFG MAP2K7 MAP3K20 MATN3 ME2 MED17 MED23
METTL2B METTL5 MGAT2 MGAT5 MLNR MLXIP MMADHC MNT MOG MRNIP MTF1 MTRF1L MTUS2 MYB MYF5 MYL11 MYO16 N4BP2L2-IT2 NACA NEK9 NFYC NOP16 NOTCH1 NOX3 NPDC1
OR2J2 OR7C1 OTULINL P2RX2 P2RX5 PABPC4 PARVB PASK PCDH11Y PCNT PGAM1 PHF14 PKD2L2 PLAU PLCL2 PMPCA PNN PODNL1 POU3F3 PPP1R1A PPP2CA PRDM10 PRDM12 PRKY PRL
PRO2964 PRPF18 PSMB8 PSTPIP1 PTH PTPRN2 PTPRT QRSL1 QSER1 RAB11FIP1 RACK1 RAD9A RANBP17 RANBP6 RARS2 RBBP4 RGR RGS12 RGS7 RIF1 RNF32 RNF41 RNPS1 RPIA RPL10
RPL15 RPL23AP7 RPL26L1 RPL5 RPLP2 RPS13 RPS15 RPS19 RPS24 RPS28 RPS2P45 S100A5 SAMD4A SAT1 SEC11A SEPTIN2 SGSM3 SH2D3C SH3BP5 SH3GL1 SHC3 SLC25A23 SLC67A2 SLC6A2 SLC7A11
SLITRK2 SNU13 SPOUT1 SPTBN5 SPTLC2 SREBF1 SSH1 STAM2 STAU1 SUGP1 TIMM50 TKTL1 TMEM123 TNFSF11 TNNT2 TNRC6B TOP3A TRAF3 TRAP1 TRMT2B TRMT9B TTC22 TUB TUBB3 TXNL1
UBE2D1 UBE2N ULK2 URB1 USP1 VGLL1 VPS37C WNT1 XKR8 YEATS2 YTHDC1 YY1 ZBTB1 ZC2HC1C ZNF143 ZNF292 ZNF407 ZNF471 ZNF574 ZNF576 ZNF675 ZNF696 ZNF79 ZNF84 ZXDB

Down-regulated or lower (300):
HSP90B1, MAP2K5, CDK4, KCNJ5, GNG12, LAD1, SYT11, CLSTN1, CA7, RARG, RANBP3, TACSTD2, SHANK1, OLFML1, MED21, ACOX2, BTBD2, SUPT20H, BTN2A3P, SH2B1, ZNF85, MAN1B1, SLC6A8, NELL1, ZKSCAN3,
LYVE1, CSRP1, GAPVD1, CDK5RAP2, DNASE2, STX8, ADCY10, ADAM22, PRDM9, SIX6, CFH, NELFE, TPRA1, SDHB, DNM2, SIGLEC1, PLXND1, AGK, GPD2, TMEM94, CENPB, ITFG1, RFC2, COG2, LOC100506469,
TECR, ADAM10, NABP1, HCG9, ZNF135, CD248, GABRQ, OBSCN, CASP6, SNRPC, COPB2, KRT83, CPS1-IT1, CD5, FIS1, CRYBB2, GRID2, ALDH3A2, LOC79999, GABRA6, HNF4A, MGAT4C, KRT37, GOLGA8G, SLC39A2,
SLC9A7, MTSS2, INTS11, TPSB2, ERMAP, WASL, MRE11, RPL32, GCDH, DNM1, HRAS, WWTR1, C1orf159, FCGR1A, PRKACG, MGAT3, CYLC2, WNT6, AGGF1, MIR600HG, HFE, VSX1, CHEK2, DUS2, ATF6B,
WDR83OS, ATP6V1H, SIL1, RPL39, NSL1, NDUFAF5, BCL2L14, TGFB1, CEMP1, IFT52, MAST2, AMOT, XDH, POLR2J, TBXAS1, SLC37A4, HERC3, NCSTN, COMMD8, FAM186A, CHD2, RNF2, NRP2, KREMEN2, SRI,
DNASE1L3, AARS1, C1QBP, AHCYL2, PPARG, RPLP1, ANAPC1, PDHB, VIPR2, NECAB3, BTN3A1, C6orf62, GEMIN6, PDGFB, TMEM14A, ZNF41, SERPINB6, QPCTL, RAB40AL, PLD1, HEATR1, CLCN1, ELAVL4, ADAM5, PAX2,
SLC33A1, RSPH14, MRPS22, RAB13, GTF2E2, MOGS, MAN1A2, MAGEC2, MRPS18B, PRDX6, PDPN, NR1H2, LIME1, ATP13A2, UBE2L6, ZNF343, DSG2, RPP30, TMEM214, FKBP2, TRMO, CLIC4, PDE3A, RFC5, POLR2J2,
UNC119B, TMEM109, FAM114A2, RGS16, BLVRA, TUBD1, PBOV1, HSD17B4, TNNI1, TBC1D10B, PDHA2, PCYT1B, GPC1, ZNF428, PLK1, IL25, TNFRSF8, TPD52L1, VAMP5, DCAKD, ANO10, ASB4, SETD1A, FGD2, B3GAT3,
LGALS13, GLP1R, IL12RB1, GSK3A, RALB, CPA1, SYT13, KRT32, HSBP1, KRTAP1-3, SCGN, ALKBH4, CCDC82, EIF2B3, CFAP410, CLCC1, KIR3DL1, PRDM5, RPSA, PCYOX1, RPS15A, B3GALT5, SPCS1, TNK2, CYBA,
FBXL2, POLD3, HDGF, SLC8A2, KIF1C, UNC45A, KLRC4, PSMD4, BIRC5, GSTT4, PYHIN1, TRAF3IP2, FGF7, CYP19A1, ARHGAP12, BFSP1, IL12B, TBKBP1, SYP, LYPLA2P1, ATG4A, CRYBB1, RPS23, TSC22D4, UFC1,
DHPS, FAXDC2, POLL, PSMB4, PIGC, ADAMTS7, WNT2B, TMEM50B, LHX5, BABAM2, CORT, SLC25A10, HR, SLC17A4, FAABTP, ORC2, FKBPL, IL22, TMPRSS5, TPSAB1, METTL18, GAGE3, TIMM23, PIK3R4, PTPN12,
EFNA5, CASR, TRGV5, HTR6, TRAPPC9, SORBS3, CDC42, VPS28, CORO2A, TBXA2R, MIA2, ZBTB22, DPF2, SEM1, KCNB2, NEDD8, FGF23, EPOR, ACAT1, AMELY, LPAL2, RHOG, NABP2, SETD4, KLF3

Set: MRGPRX4 knockdown 96h A375
